# CPC013 MCF7 24H-t6129388-10.0

Organism: Homo sapiens
Source: Enrichr library LINCS L1000 Chem Pert
Set type: genes differentially expressed after treatment with a drug or compound
Resource: https://clue.io/

Up-regulated or higher (40):
- TBC1D1 (TBC1 domain family member 1)
- CYCS (cytochrome c, somatic)
- SOX11 (SRY-box transcription factor 11)
- SERPINB13 (serpin family B member 13)
- GUCY1B1 (guanylate cyclase 1 soluble subunit beta 1)
- NPHP4 (nephrocystin 4)
- CYP2E1 (cytochrome P450 family 2 subfamily E member 1)
- TMEM230 (transmembrane protein 230)
- KCNK5 (potassium two pore domain channel subfamily K member 5)
- BRD3OS (BRD3 opposite strand)
- MLNR (motilin receptor)
- SLCO5A1 (solute carrier organic anion transporter family member 5A1)
- PRX (periaxin)
- EZR (ezrin)
- LSM14A (LSM14A mRNA processing body assembly factor)
- APMAP (adipocyte plasma membrane associated protein)
- GOLT1B (golgi transport 1B)
- KDM4C (lysine demethylase 4C)
- HMOX1 (heme oxygenase 1)
- IL16 (interleukin 16)
- ZXDB (zinc finger X-linked duplicated B)
- ITSN1 (intersectin 1)
- PKLR (pyruvate kinase L/R)
- BICD2 (BICD cargo adaptor 2)
- TRIM13 (tripartite motif containing 13)
- AOX1 (aldehyde oxidase 1)
- PPCDC (phosphopantothenoylcysteine decarboxylase)
- GUCY1B2 (guanylate cyclase 1 soluble subunit beta 2 (pseudogene))
- SNCA (synuclein alpha)
- ITGA5 (integrin subunit alpha 5)
- PPP2R5B (protein phosphatase 2 regulatory subunit B'beta)
- GFAP (glial fibrillary acidic protein)
- CAD (carbamoyl-phosphate synthetase 2, aspartate transcarbamylase, and dihydroorotase)
- MARS1 (methionyl-tRNA synthetase 1)
- TCFL5 (transcription factor like 5)
- ARHGDIA (Rho GDP dissociation inhibitor alpha)
- ADH5 (alcohol dehydrogenase 5 (class III), chi polypeptide)
- ZWILCH (zwilch kinetochore protein)
- LHX2 (LIM homeobox 2)
- ACO2 (aconitase 2)

Down-regulated or lower (22):
- YRDC (yrdC N6-threonylcarbamoyltransferase domain containing)
- CDK5RAP3 (CDK5 regulatory subunit associated protein 3)
- DRAM1 (DNA damage regulated autophagy modulator 1)
- CACNB1 (calcium voltage-gated channel auxiliary subunit beta 1)
- DDX19A (DEAD-box helicase 19A)
- BCAR3 (BCAR3 adaptor protein, NSP family member)
- AMBN (ameloblastin)
- ATG12 (autophagy related 12)
- MOG (myelin oligodendrocyte glycoprotein)
- CD86 (CD86 molecule)
- GABRA6 (gamma-aminobutyric acid type A receptor subunit alpha6)
- NR2C2 (nuclear receptor subfamily 2 group C member 2)
- CPSF6 (cleavage and polyadenylation specific factor 6)
- BABAM2 (BRISC and BRCA1 A complex member 2)
- ARHGAP25 (Rho GTPase activating protein 25)
- ALDH6A1 (aldehyde dehydrogenase 6 family member A1)
- GOLGB1 (golgin B1)
- CAPN6 (calpain 6)
- BCAT1 (branched chain amino acid transaminase 1)
- AMBP (alpha-1-microglobulin/bikunin precursor)
- TFDP1 (transcription factor Dp-1)
- NR2E1 (nuclear receptor subfamily 2 group E member 1)
